Organism: Homo sapiens
Source: Harmonizome dataset LINCS L1000 CMAP Signatures of Differentially Expressed Genes for Small Molecules
Set type: small molecule perturbation
Association: gene-small molecule associations by differential expression of gene following small molecule perturbation
Measurement: gene expression by L1000 assay

Increased expression (51):
- ENPP2 (ectonucleotide pyrophosphatase/phosphodiesterase 2)
- PMAIP1 (phorbol-12-myristate-13-acetate-induced protein 1)
- ABAT (4-aminobutyrate aminotransferase)
- DSP (desmoplakin)
- GPNMB (glycoprotein nmb)
- CA12 (carbonic anhydrase 12)
- PEG3 (paternally expressed 3)
- CCND2 (cyclin D2)
- RELB (RELB proto-oncogene, NF-kB subunit)
- ITM2A (integral membrane protein 2A)
- CXCL13 (C-X-C motif chemokine ligand 13)
- SFRP1 (secreted frizzled related protein 1)
- WASF1 (WASP family member 1)
- FCGBP (Fc gamma binding protein)
- PTPRN2 (protein tyrosine phosphatase receptor type N2)
- NUPR1 (nuclear protein 1, transcriptional regulator)
- GZMK (granzyme K)
- PCLO (piccolo presynaptic cytomatrix protein)
- PLP1 (proteolipid protein 1)
- CGA (glycoprotein hormones, alpha polypeptide)
- FN1 (fibronectin 1)
- FEZ2 (fasciculation and elongation protein zeta 2)
- HMGA2 (high mobility group AT-hook 2)
- MT1G (metallothionein 1G)
- GCH1 (GTP cyclohydrolase 1)
- SFN (stratifin)
- MT1X (metallothionein 1X)
- DLK1 (delta like non-canonical Notch ligand 1)
- PAN2 (poly(A) specific ribonuclease subunit PAN2)
- TNC (tenascin C)
- CH25H (cholesterol 25-hydroxylase)
- ID4 (inhibitor of DNA binding 4)
- FAS (Fas cell surface death receptor)
- CSGALNACT1 (chondroitin sulfate N-acetylgalactosaminyltransferase 1)
- CCL19 (C-C motif chemokine ligand 19)
- APOBEC3G (apolipoprotein B mRNA editing enzyme catalytic subunit 3G)
- DCT (dopachrome tautomerase)
- SRC (SRC proto-oncogene, non-receptor tyrosine kinase)
- SLC1A4 (solute carrier family 1 member 4)
- ASAH1 (N-acylsphingosine amidohydrolase 1)
- GREB1 (growth regulating estrogen receptor binding 1)
- UCHL1 (ubiquitin C-terminal hydrolase L1)
- GADD45B (growth arrest and DNA damage inducible beta)
- CXCL9 (C-X-C motif chemokine ligand 9)
- DHRS2 (dehydrogenase/reductase 2)
- MICALL1 (MICAL like 1)
- 1060P11.3
- S100A7 (S100 calcium binding protein A7)
- NTRK2 (neurotrophic receptor tyrosine kinase 2)
- STXBP1 (syntaxin binding protein 1)
- CADM1 (cell adhesion molecule 1)

Decreased expression (66):
RPS4Y1 MMP7 ZNF91 BAX IFITM1 PLK2 RBM3 SPP1 IDH2 PROM1 CYB5R2 ANXA1 IARS2 S100A8 PDLIM3 HMGCS1 CRIP2 LIMCH1 ADRB2 TYROBP DCN MEIS1 ZNF423 IFITM3 BID
UBE3C GULP1 ACD IGFBP2 ADGRF5 CALM1 BGN CNPY3 FKBP14 TLR4 HSPH1 TGFBI SCAND1 RGS5 IPO13 TRDV3 SLC25A46 CEACAM6 LCN2 IGL COX6B1 CXCL1 CXCL8 PECAM1 TIMP3
PDLIM5 ISG15 SRGN LYZ FAP TRD DCUN1D4 RNH1 ACKR3 ASPN SLPI MMP9 PPIC MARCKS AKR1C3 LMO2

Gene list: BRD-K59369769_tozasertib_MCF7_3_h_0.04_um
